# SLC47A2

Organism: Homo sapiens
Source: Harmonizome dataset LINCS L1000 CMAP CRISPR Knockout Consensus Signatures
Set type: gene perturbation
Association: gene-gene associations by differential expression of gene A following perturbation of gene B
Measurement: gene expression by L1000 assay

solute carrier family 47 member 2 (NCBI Entrez Gene Database, 146802)

Increased expression (250):
RTN2, TNNT1, CD9, DLK1, TXNDC9, MUC2, TMEM14B, EVI2A, PCNA, F2RL1, TUBB2A, LPAR1, MB, HPRT1, MYBPC1, HOPX, FST, LXN, RGS4, SKIC8, SCGB1D2, DOK5, CXCL14, CYB5A, SST,
AMIGO2, PSMB9, PSMD10, SELENOW, NPIPB3, ODC1, MT1F, CRIP1, ICAM2, ADSL, FKBP1B, CKS2, AKR7A3, BCL2A1, NRGN, NNMT, ECI2, CLCA1, EMX2, HMGB3, TPM4, POLE2, PADI2, UGT2B17, THBS1,
MT1G, C1orf54, DDN, GUCY2C, NAT1, IFI6, TFF3, NEDD9, DDX11, NVL, RPA3, RPP40, ADAMDEC1, ASH2L, EGLN3, CXCL12, MYL4, CRABP1, BPHL, G3BP1, FAR2, COMMD8, MEF2C, MT1E, ACAA2,
MRPS10, DCTPP1, FRZB, TIMM8B, SLC1A1, ENO3, PLIN3, PDLIM3, MS4A1, HOMER3, PSMA6, SLN, HTRA1, RAB11FIP1, P4HA1, RBX1, PRKCQ, CD52, AK4, MICAL2, BCL11A, LSM1, LSM2, HAL, PSMB8,
TMEM14A, BDH2, NDUFB5, EAF2, MRPS16, ZG16, SLC44A4, JCHAIN, RBM3, TUBA1A, PRG2, GMDS, CENPE, MMP9, CA2, IL1R1, CGRRF1, BAMBI, ICA1, CCDC85B, COLEC11, KRT20, EXT1, LYRM4, SIVA1,
AK5, ASRGL1, NXT1, GJA1, MBL2, PRPS1, COG2, MYL11, PEX2, TGIF1, UFM1, IFI27, TNNC2, MOSPD1, SMYD3, MYL1, CAB39, ATXN1, MRPL48, SELENBP1, SPINK4, ZNF544, MLF1, SNRPD2, RELB,
ITGAE, RNF5, POLR2G, COL3A1, SLC26A3, NDUFAB1, CCRL2, PLGRKT, MS4A12, ATP2B1, MT1HL1, GUCA2A, CEMIP, CILP, IFITM1, PSME1, CD36, ACTL6A, CXCL8, GPR37, GMFB, RASL11B, EFHD1, THY1, CD48,
ABCA8, PPP3CB, CST7, PSMB6, GREM1, GALC, TNNI1, PGK1, LAMP5, ISG15, TNNI2, ENO1, SOSTDC1, TCIM, ACTA1, TCL1A, CDH6, PLAT, MT1H, AKR7A2, DCXR, FGGY, KCNJ2, BIRC5, CTSC,
ZNF124, ID4, CXCL13, GBA3, CD27, LAGE3, RPS5, TFRC, XIC, SIRT5, ITGB1BP1, MMD, LGALS1, RPA2, EIF3I, HEPH, GAS1, CDKN1C, RFNG, SH3GLB1, LMCD1, BST2, PRPF4, EEF1E1, VNN2,
RNASE1, PECR, ACOT9, NQO2, JPT1, ATP6V1D, ENC1, CRIP2, TRMT2B, NPDC1, BMP6, MRPL58, RAB20, DNAJC12, COX7A2L, CLDN8, C1QTNF3, CLIC1, RANBP1, PLA2G2D, MYLIP, NARF, DDX60, C1QBP, MAP2K6

Decreased expression (249):
GNAS, S100A8, TIMP3, LEF1, DKK1, SERPINA3, SOX11, KRT14, CTSZ, ITGA6, FGG, RASA4, TCN1, STK26, TCTA, EIF1AY, KRT13, PLCB4, GTF2I, CRISP3, BEX1, MEIS2, TENT5A, PERP, CLCA2,
COL15A1, SORD, NUPR1, F5, ALDH1A1, EHBP1, KDM5D, CHEK1, GPR87, RBPMS, CES1, APOD, KRT6A, APOB, TPD52L1, KRT5, MET, KTN1, ALDH3A1, KANK1, SMARCA2, AZGP1, NID1, SCARB2, STC1,
SPRR1B, BAG3, DHRS2, GPX3, KANK2, LAMB1, SYNM, POLR2D, SERPINA5, PNISR, MAGEA3, CYP1B1, FBLN1, SETBP1, TACSTD2, MGP, TM9SF3, SENP6, PSCA, KRT15, AREG, SMARCC2, GRIA2, ACSL1, CEACAM6,
RNF128, NKX3-1, NUSAP1, BHMT2, TRIM29, NCOA3, COMT, APLP2, TMPRSS11E, GABRP, ANO1, FXYD5, CHPT1, GLUL, A2M, NIBAN1, KYNU, ARG2, ANKRD17, HSPB8, EFR3A, ST18, SERPINB3, RHOBTB3, S100A7,
ALOX5, DCBLD2, KIF5B, C3, NELFA, TAOK3, KMT2A, SLC19A2, FYN, ITGBL1, PLA1A, PEG10, COBLL1, TGM2, NNT, SCAMP1, SEC62, FOXD1, GEM, EIF6, IL6ST, ITPR1, RTN4, ATP1B3, UBE4A,
USP9Y, SLC7A6, SLTM, MS4A4A, SORBS1, DSG3, JAK1, F7, MED1, DROSHA, SLIT2, ASAP2, USP47, EXOC5, TMCC1, TMEM255A, ALB, KPNB1, LUC7L3, MAN2A1, FRS2, DSP, FAM120A, G0S2, MAP1B,
SLC25A46, IGFBP6, DCUN1D4, NDNF, SLCO1B3, ABCC3, MSH6, RTN1, ZNF750, ZDHHC11, DUOX2, LPIN1, EGFL6, GNA11, GABRE, PSMF1, TBC1D31, SPTBN1, ELP1, EML4, ATAD2, REEP1, GBA1LP, PER3, PCOLCE,
GRK5, RBMS1, RND3, CCDC6, DNMT1, SYT11, POR, KLHDC10, EHHADH, SERPINB5, LRP5, HSPA4L, EPHA3, XYLT1, NCOA2, ZNF711, KRT16, VTN, DSC2, KIF2A, TENM3, TCERG1, E2F2, GPATCH8, STX4,
BAZ2A, CRYBG1, NUP205, C1S, CUX1, THSD7A, PSME4, TRIB3, DNAJC2, CUL1, MRPS2, MYC, NHERF1, KRT17, H2BC12, USP7, PRAME, APOC3, SHTN1, PLIN4, RC3H2, PIAS1, FGFR3, WNK1, SMAD3,
KLF2, HIP1R, APOH, TGFBR2, ME1, PTBP3, ACACA, B4GALT6, PDZD2, CAPN7, PHKA1, APOA2, SPON2, TM4SF1, EGR1, TNS1, HSPA1A, RAD50, SEC63, PLBD1, HLA-DPA1, PODXL, LY6E, ATP6AP1

Link: https://ncbi.nlm.nih.gov/gene/146802
